Organism: Homo sapiens
Source: Enrichr library LINCS L1000 Chem Pert
Set type: genes differentially expressed after treatment with a drug or compound
Resource: https://clue.io/

Up-regulated or higher (127):
- ELOVL6 (ELOVL fatty acid elongase 6)
- STEAP1 (STEAP family member 1)
- MSN (moesin)
- PSMB8 (proteasome 20S subunit beta 8)
- DEFA5 (defensin alpha 5)
- RGS5 (regulator of G protein signaling 5)
- AMACR (alpha-methylacyl-CoA racemase)
- SLC44A4 (solute carrier family 44 member 4)
- RBP1 (retinol binding protein 1)
- TM4SF1 (transmembrane 4 L six family member 1)
- F2RL1 (F2R like trypsin receptor 1)
- ABHD6 (abhydrolase domain containing 6, acylglycerol lipase)
- MT1G (metallothionein 1G)
- FADS1 (fatty acid desaturase 1)
- SERPINA3 (serpin family A member 3)
- SLC35A3 (solute carrier family 35 member A3)
- HSPA2 (heat shock protein family A (Hsp70) member 2)
- MT1F (metallothionein 1F)
- CRYBG1 (crystallin beta-gamma domain containing 1)
- LDHB (lactate dehydrogenase B)
- HMGCS1 (3-hydroxy-3-methylglutaryl-CoA synthase 1)
- ATP1A1 (ATPase Na+/K+ transporting subunit alpha 1)
- EDN3 (endothelin 3)
- MT1E (metallothionein 1E)
- ETS2 (ETS proto-oncogene 2, transcription factor)
- MANSC1 (MANSC domain containing 1)
- DST (dystonin)
- SYBU (syntabulin)
- MSMO1 (methylsterol monooxygenase 1)
- GLRX (glutaredoxin)
- IFT57 (intraflagellar transport 57)
- TSPAN1 (tetraspanin 1)
- LMO2 (LIM domain only 2)
- HOXA5 (homeobox A5)
- CDKN1C (cyclin dependent kinase inhibitor 1C)
- SH3BGRL (SH3 domain binding glutamate rich protein like)
- TUBA1A (tubulin alpha 1a)
- CYFIP2 (cytoplasmic FMR1 interacting protein 2)
- LBH (LBH regulator of Wnt signaling pathway)
- MTSS1 (MTSS I-BAR domain containing 1)
- TMPRSS2 (transmembrane serine protease 2)
- AKAP12 (A-kinase anchoring protein 12)
- SCPEP1 (serine carboxypeptidase 1)
- HSD17B11 (hydroxysteroid 17-beta dehydrogenase 11)
- MAGED1 (MAGE family member D1)
- TPM2 (tropomyosin 2)
- CITED2 (Cbp/p300 interacting transactivator with ED-rich tail 2)
- GATA6 (GATA binding protein 6)
- RAB29 (RAB29, member RAS oncogene family)
- SKAP2 (src kinase associated phosphoprotein 2)
- PRAF2 (PRA1 domain family member 2)
- TRIB2 (tribbles pseudokinase 2)
- ARHGAP44 (Rho GTPase activating protein 44)
- RARRES1 (retinoic acid receptor responder 1)
- NPIPB3 (nuclear pore complex interacting protein family member B3)
- BASP1 (brain abundant membrane attached signal protein 1)
- ELOVL5 (ELOVL fatty acid elongase 5)
- RNF128 (ring finger protein 128)
- ST6GAL1 (ST6 beta-galactoside alpha-2,6-sialyltransferase 1)
- IDS (iduronate 2-sulfatase)
- CFB (complement factor B)
- TGFBR2 (transforming growth factor beta receptor 2)
- MT1HL1 (metallothionein 1H like 1)
- CDC42EP3 (CDC42 effector protein 3)
- GRK5 (G protein-coupled receptor kinase 5)
- APOD (apolipoprotein D)
- SMAD3 (SMAD family member 3)
- CYP4B1 (cytochrome P450 family 4 subfamily B member 1)
- LYN (LYN proto-oncogene, Src family tyrosine kinase)
- SEMA3C (semaphorin 3C)
- EID1 (EP300 interacting inhibitor of differentiation 1)
- OXCT1 (3-oxoacid CoA-transferase 1)
- MT1X (metallothionein 1X)
- LDLR (low density lipoprotein receptor)
- DPYSL2 (dihydropyrimidinase like 2)
- DKK3 (dickkopf Wnt signaling pathway inhibitor 3)
- IRS2 (insulin receptor substrate 2)
- REG1A (regenerating family member 1 alpha)
- OSBPL10 (oxysterol binding protein like 10)
- EPHB2 (EPH receptor B2)
- UBE2L6 (ubiquitin conjugating enzyme E2 L6)
- CREG1 (cellular repressor of E1A stimulated genes 1)
- LDOC1 (LDOC1 regulator of NFKB signaling)
- PNMA2 (PNMA family member 2)
- SLC1A1 (solute carrier family 1 member 1)
- HOXA10 (homeobox A10)
- RASSF2 (Ras association domain family member 2)
- PLPP1 (phospholipid phosphatase 1)
- PLN (phospholamban)
- BCL6 (BCL6 transcription repressor)
- AFF1 (ALF transcription elongation factor 1)
- MAP7 (microtubule associated protein 7)
- NUCB2 (nucleobindin 2)
- PXDN (peroxidasin)
- ARL6IP5 (ARF like GTPase 6 interacting protein 5)
- DNAJC12 (DnaJ heat shock protein family (Hsp40) member C12)
- RDH11 (retinol dehydrogenase 11)
- GABARAPL1 (GABA type A receptor associated protein like 1)
- TNFSF10 (TNF superfamily member 10)
- TUBB6 (tubulin beta 6 class V)
- LXN (latexin)
- ARID5B (AT-rich interaction domain 5B)
- PRKCQ (protein kinase C theta)
- SCD (stearoyl-CoA desaturase)
- FKBP1B (FKBP prolyl isomerase 1B)
- GSPT2 (G1 to S phase transition 2)
- STOM (stomatin)
- MT1H (metallothionein 1H)
- INSIG1 (insulin induced gene 1)
- VWA5A (von Willebrand factor A domain containing 5A)
- PLA2G2A (phospholipase A2 group IIA)
- OXA1L (OXA1L mitochondrial inner membrane insertase)
- WFDC2 (WAP four-disulfide core domain 2)
- PROCR (protein C receptor)
- ABHD2 (abhydrolase domain containing 2, acylglycerol lipase)
- COLEC12 (collectin subfamily member 12)
- MT2A (metallothionein 2A)
- PTN (pleiotrophin)
- MAF (MAF bZIP transcription factor)
- STK39 (serine/threonine kinase 39)
- TFPI (tissue factor pathway inhibitor)
- ABCC4 (ATP binding cassette subfamily C member 4 (PEL blood group))
- PLEKHB1 (pleckstrin homology domain containing B1)
- MAOA (monoamine oxidase A)
- ALDOC (aldolase, fructose-bisphosphate C)
- AOX1 (aldehyde oxidase 1)
- GDE1 (glycerophosphodiester phosphodiesterase 1)

Down-regulated or lower (95):
CXCL5, SLC7A11, CDC6, MAD2L1, IL1R2, UBE2C, EXO1, FGFR3, SLC7A1, IGKC, TMPO, POLE, CDC20, CDK1, RAD51, MYBL2, COL3A1, ANO1, CCND2, MCM7, MIS18A, DBF4, CHEK2, CHEK1, GINS2,
MAL, SUV39H1, CCL5, OIP5, GTSE1, TOP2A, DLK1, SPP1, JCHAIN, AKR1B10, EIF5A, ATF3, MMP12, ESPL1, CDC45, CDCA4, DONSON, KLK11, APOBEC3B, IGL, USP1, STC2, PTP4A1, PLK1, TACC3,
RFC5, CXCL12, CENPA, PITX1, PPP2R3C, KRT17, ASNS, LYZ, CXCL8, DLGAP5, CYBA, SLC7A5, RGS1, PRIM1, DSP, LIG1, PPIF, MCM10, LPL, SNAP25, S100P, KRT13, PLXNC1, KIF15, GPM6B,
LUM, CA2, PSAT1, ATAD2, EZH2, BRCA1, CCNA2, TPX2, LOC100499177, LMO4, MYBL1, NEK2, SAC3D1, BUB1, CDC25B, HMGB2, NSD2, YKT6, KIF20A, CENPU

Gene list: LJP006 LNCAP 24H-nintedanib-3.33
